Organism: Homo sapiens
Source: Harmonizome dataset Tahoe Therapeutics Tahoe 100M Perturbation Atlas
Set type: drug perturbation
Association: gene-drug perturbation associations by differential expression of gene following drug perturbation
Measurement: gene expression by RNA-seq

Increased expression (100):
- TSC22D2 (TSC22 domain family member 2)
- PABPC1 (poly(A) binding protein cytoplasmic 1)
- TXNIP (thioredoxin interacting protein)
- HSP90AA1 (heat shock protein 90 alpha family class A member 1)
- UBR5 (ubiquitin protein ligase E3 component n-recognin 5)
- MKLN1 (muskelin 1)
- CCNL1 (cyclin L1)
- LUC7L3 (LUC7 like 3 pre-mRNA splicing factor)
- IGF2BP2 (insulin like growth factor 2 mRNA binding protein 2)
- LOC102724023 (glutamine amidotransferase class 1 domain containing 3B)
- B2M (beta-2-microglobulin)
- POLR2A (RNA polymerase II subunit A)
- OSBPL8 (oxysterol binding protein like 8)
- JMJD1C (jumonji domain containing 1C)
- CST3 (cystatin C)
- JUN (Jun proto-oncogene, AP-1 transcription factor subunit)
- SPAG9 (sperm associated antigen 9)
- CRY1 (cryptochrome circadian regulator 1)
- OGA (O-GlcNAcase)
- ZFAND3 (zinc finger AN1-type containing 3)
- HSP90AB1 (heat shock protein 90 alpha family class B member 1)
- TFRC (transferrin receptor)
- IFRD1 (interferon related developmental regulator 1)
- APLP2 (amyloid beta precursor like protein 2)
- SIK3 (SIK family kinase 3)
- HNRNPH1 (heterogeneous nuclear ribonucleoprotein H1)
- ARIH1 (ariadne RBR E3 ubiquitin protein ligase 1)
- RAB7A (RAB7A, member RAS oncogene family)
- HACD2 (3-hydroxyacyl-CoA dehydratase 2)
- XPO1 (exportin 1)
- TOP1 (DNA topoisomerase I)
- TMSB10 (thymosin beta 10)
- BRD2 (bromodomain containing 2)
- DDX5 (DEAD-box helicase 5)
- GAPDH (glyceraldehyde-3-phosphate dehydrogenase)
- RBM5 (RNA binding motif protein 5)
- KDM2A (lysine demethylase 2A)
- CNOT4 (CCR4-NOT transcription complex subunit 4)
- KDM6A (lysine demethylase 6A)
- ASH1L (ASH1 like histone lysine methyltransferase)
- YTHDC1 (YTH N6-methyladenosine RNA binding protein C1)
- SPPL3 (signal peptide peptidase like 3)
- PCBP2 (poly(rC) binding protein 2)
- NPTN (neuroplastin)
- ARHGAP26 (Rho GTPase activating protein 26)
- EPB41L2 (erythrocyte membrane protein band 4.1 like 2)
- POU2F1 (POU class 2 homeobox 1)
- ANKRD12 (ankyrin repeat domain 12)
- UBE2E1 (ubiquitin conjugating enzyme E2 E1)
- WAC (WW domain containing adaptor with coiled-coil)
- ATOSA (atos homolog A)
- PRRC2C (proline rich coiled-coil 2C)
- ZFP36 (ZFP36 zinc finger CCCH-type)
- MEMO1 (mediator of cell motility 1)
- MAPRE1 (microtubule associated protein RP/EB family member 1)
- FNBP1L (formin binding protein 1 like)
- NCKAP1 (NCK associated protein 1)
- FTL (ferritin light chain)
- RLF (RLF zinc finger)
- PEAK1 (pseudopodium enriched atypical kinase 1)
- GNAS (GNAS complex locus)
- RICTOR (RPTOR independent companion of MTOR complex 2)
- SQSTM1 (sequestosome 1)
- TRA2A (transformer 2 alpha homolog)
- PPDPF (pancreatic progenitor cell differentiation and proliferation factor)
- TRA2B (transformer 2 beta homolog)
- LCORL (ligand dependent nuclear receptor corepressor like)
- FOSL1 (FOS like 1, AP-1 transcription factor subunit)
- BMPR2 (bone morphogenetic protein receptor type 2)
- CALM1 (calmodulin 1)
- MAP1LC3B (microtubule associated protein 1 light chain 3 beta)
- MXD1 (MAX dimerization protein 1)
- CLDN4 (claudin 4)
- NUFIP2 (nuclear FMR1 interacting protein 2)
- PUM2 (pumilio RNA binding family member 2)
- RPS19 (ribosomal protein S19)
- GPRC5A (G protein-coupled receptor class C group 5 member A)
- ATP11B (ATPase phospholipid transporting 11B (putative))
- SREK1 (splicing regulatory glutamic acid and lysine rich protein 1)
- FXR1 (FMR1 autosomal homolog 1)
- OSBPL9 (oxysterol binding protein like 9)
- RSRC2 (arginine and serine rich coiled-coil 2)
- ITSN2 (intersectin 2)
- NR1D2 (nuclear receptor subfamily 1 group D member 2)
- ESYT2 (extended synaptotagmin 2)
- ARRDC3 (arrestin domain containing 3)
- BAIAP2L1 (BAR/IMD domain containing adaptor protein 2 like 1)
- LEMD3 (LEM domain containing 3)
- RNASE3 (ribonuclease A family member 3)
- CHD1 (chromodomain helicase DNA binding protein 1)
- ATP1B3 (ATPase Na+/K+ transporting subunit beta 3)
- CREBRF (CREB3 regulatory factor)
- ACER3 (alkaline ceramidase 3)
- TAOK3 (TAO kinase 3)
- RPL35A (ribosomal protein L35a)
- VGF (VGF nerve growth factor inducible)
- NXF1 (nuclear RNA export factor 1)
- SFPQ (splicing factor proline and glutamine rich)
- PSMA7 (proteasome 20S subunit alpha 7)
- RPLP2 (ribosomal protein lateral stalk subunit P2)

Decreased expression (100):
DCBLD2, NCEH1, BCL2L1, PTPRN2, IMMP2L, ACTN4, MGAT5, AGAP1, ANXA2, NEBL, MYO1E, HSPA5, SNX9, FAM3C, VCL, FTH1, ETV6, PLSCR1, MYOF, CDC42BPA, PTPRK, B4GALT5, EXOC4, STT3B, PMEPA1,
ZNRF3, PTMA, MACC1, CTBP2, IARS1, SMAD2, CD55, ROCK2, OSBPL10, NKD1, GARS1, EHBP1, TPT1, ARFGEF2, PATJ, SLC20A2, ANKRD11, NAV2, PRELID2, HM13, FNDC3A, CTNNB1, SLC2A1, ADAM19, SNTB1,
OXSR1, KRT20, HIBADH, SEMA3B, AHNAK, SERINC5, CALU, TNFRSF21, CADPS, TGFA, NFIA, AOPEP, IER3, ZBTB38, CDK13, CANX, SND1, VTI1A, HIVEP3, TMEM123, SVIL, GFPT1, RHPN2, ARHGAP42, SPTBN1,
TNRC6B, RAD21, HDLBP, PCLO, SYNE2, KCNH8, TAF1D, COG5, IRF2BP2, HDAC4, FNDC3B, CLIP2, VPS13B, SLC12A2, CTNND1, GNB1, SDK1, FAT1, ANKRD28, UBE2H, SBF2, KDM7A, TGFBR2, CLINT1, TRIM2

Set: Ouabain (Octahydrate)_SW1417
Ouabain (Octahydrate) perturbation in SW1417 cell line (Tahoe Therapeutics)
